Stabilizing Dgcr8 Alleviates Osteoarthritis GSE121029 1
Mus musculus, Enrichr library RNAseq Automatic GEO Signatures Mouse

Study: GSE121029
Set type: genes differentially expressed between conditions of a GEO RNA-seq study

Up-regulated or higher (250):
Eno1, Ear1, Pck1, Glipr1, Rpl36, Hbb-bt, Atp6v1b2, Tuba1b, Gm7536, Spi1, Ppia, Eef1a1, Fpr2, Snx10, Sh2d3c, Rpl35a, Rps3, Mepe, Dnaja1, Wfdc21, Tkt, Cap1, H3f3a, Uba52rt, Trem3,
Fcer1g, Cd177, Tyrobp, S100a11, Hck, Arhgdib, Rpl17, Ear2, Clec4d, Pglyrp1, Hvcn1, Tpt1-ps3, Cebpd, Taldo1, Hdc, Sash3, Csf3r, Rdh12, Lgals3, Rack1, H2-D1, Hexb, Angptl4, Cd63, Rpsa,
Tnc, Arpc2, Eif4a1, Slpi, H2az1, Rps23, Cyp4f18, Hmgn2, Igsf6, Gmfg, Slfn1, Ccl6, Mmp9, Rpl6, Ptprc, Gpr141, Pfn1, Psmb8, Ngp, Rps18, Samd9l, Eif5a, S100a8, Selplg, Padi4,
Rpl4, Rplp0, Ncf2, Cfp, Rpl35, Arsb, Mmp13, Hp, C1qb, Sell, Prdx5, Rps7, Hspa8, Mt3, Rps17, Ltf, Rpl26, Myo1f, Prg2, Rps10, B2m, Igkc, Ctsg, Emb, Rpl11,
Ighm, Fcgr3, Retnlg, Rps2, Arpc1b, Acp5, Rpl9, Rpl15, Prss34, Alox5ap, Hnrnpf, Serp1, Dmp1, Rpl19, Srgn, Rpl13a, Ly6c2, Eif3h, Cotl1, Ly6g, Atp6v0e, Rpl23a, Lcn2, Vcam1, Rplp1,
Msrb1, Clec4e, Lta4h, Samsn1, Ccr1, Anxa1, Cnn2, Tnfaip8l2, Prtn3, Actr3, AB124611, Rps14, Ifitm6, Slfn4, Cfl1, Hspa5, Spp1, Ppp1ca, Rps6, Sorl1, Plac8, Blvrb, Ccl9, Rps27a, Mcemp1,
Itm2b, Adam8, Arpc3, Cd53, Clec4a2, Ckb, Ptma, Itgb2l, Elane, Clic1, H2-K1, Rpl7a, Limd2, Myl12b, Cybb, Stk17b, Rps9, Fcnb, Tmsb10, Lyz2, Rpl3, Mmp8, Rac2, Rpl32, Rpl18,
Rps25, Hbb-bs, Nadk, Ostf1, Tspo, Sla, Mpeg1, Cebpe, Rpl31-ps8, Slc37a2, Rpl18a, Glipr2, Rpl7, Cd33, Hcls1, Rps19, Gm9843, Gm10123, Camp, Hmgb2, Cox6a1, Clec12a, Slc15a3, Lcp1, Ifi27l2a,
Cd52, Slfn2, Ear6, Chil3, Ncf1, Prg3, Rps24, Mcl1, Coro1a, Col10a1, Cyba, Fam107b, Itgam, Phex, Sem1, Ly6a2, Rps16, Rps5, Cxcr4, Gm15500, Rps15a, Ctsh, Psmb9, Gm10275, Plbd1,
Col9a1, H2-Aa, Nfam1, Serpinb1a, Cxcr2, Arpc5, Slc25a5, Anxa2, Vasp, Vsir, Pygl, Fcna, Ms4a6c, Hsp90aa1, Epx, Cytip, Il1r2, Capza1, Ctsk, Igkv16-104, Mxd1, Serf2, Itgb2, Tmsb4x, S100a9

Down-regulated or lower (250):
3425401B19Rik, Abi3bp, AC152063.15, Acacb, Acan, Ache, Aco2, Acta1, Acta2, Actc1, Actn2, Adamtsl5, Adcy6, Aebp1, Agl, Ahnak, Ahnak2, Ak1, Aldoa, Alpk3, Amd1, Angptl2, Ank1, Ankrd23, Apobec2,
Apod, Art1, Aspn, Atp1a2, Atp2a1, Atp2a2, Bgn, Bin1, C1s1, C4b, Casq1, Cavin1, Ccl21a, Cdon, Chad, Chchd10, Cilp, Cilp2, Ckm, Ckmt2, Clic5, Clu, Cmya5, Col14a1, Col15a1,
Col18a1, Col1a1, Col22a1, Col27a1, Col3a1, Col5a1, Col6a1, Col6a2, Col6a3, Comp, Coq8a, Coro6, Cox6a2, Cox7a1, Cpeb1, Cryab, Cspg4, Cuedc1, Dab2, Dag1, Dbp, Dcn, Des, Dmpk, Dnm1,
Dpt, Dst, Dtx3, Ecm1, Eef1a2, Eln, Eno3, Nbl1, Ephx1, Fabp3, Fbln2, Fbln7, Fbxo32, Fbxo40, Fhl1, Flnc, Fmod, Fn1, Fndc1, Fstl1, Fyco1, Gas6, Gli1, Gm29216, Golga4,
Gpx3, Hjv, Hmcn2, Hrc, Hspb6, Hspb7, Hspg2, Htra1, Htra3, Htra4, Igfbp5, Igfbp7, Igha, Inppl1, Itga10, Itga7, Jph2, Kif1c, Klhl41, Lama5, Lamb2, Ldb3, Leng8, Lpl, Lrp1,
Ltbp3, Ltbp4, Lum, Ly6a, Ly6c1, Lynx1, Map4, Mb, Megf8, Mfge8, Mmp2, mt-Atp6, mt-Co1, mt-Co2, mt-Co3, mt-Cytb, mt-Nd1, mt-Nd2, mt-Nd4, mt-Nd4l, mt-Nd5, mt-Nd6, Mybpc1, Mybpc2, Myh1,
Myh11, Myh2, Myh4, Myh7, Myl1, Myl2, Myl3, Mylk4, Myom1, Myom2, Myot, Myoz1, Ndrg2, Neb, Nfe2l1, Nfix, Npr2, Nr1d1, Nrap, Nrbp2, Ntn1, Obscn, Pacsin3, Pde4dip, Pdk2,
Pdlim5, Per3, Pfkm, Pgam2, Phka1, Phkg1, Phlda3, Phldb1, Plec, Ppp1r12b, Prelp, Prg4, Pkd1, Ptp4a3, Ptprs, Pvalb, Tns1, Pygm, Ranbp10, Rpl3l, Rtn2, Ryr1, Scn1b, Scn4a, Scn4b,
Sema6c, Serpina3n, Sfrp2, Sh3bgr, Slc25a37, Slc25a4, Slc2a4, Slc4a1, Smtnl2, Smyd1, Sned1, Sod3, Sparcl1, Speg, Sptb, Srl, Ssc5d, Synpo2, Synpo2l, Tacc2, Tagln, Tbx15, Tcap, Tef, Thbs3,
Thbs4, Tmem182, Tmem38a, Tnn, Tnnc1, Tnnc2, Tnni1, Tnni2, Tnnt1, Tnnt3, Tns2, Tnxb, Tpm1, Tpm2, Trim54, Trim72, Trip10, Ttn, Txlnb, Uaca, Unc45b, Usp13, Wwp2, Xirp2, Ypel4
